Gene set: GNGT2
Species: Homo sapiens
Database: Harmonizome dataset LINCS L1000 CMAP CRISPR Knockout Consensus Signatures
Description: guanine nucleotide binding protein (G protein), gamma transducing activity polypeptide 2. Phototransduction in rod and cone photoreceptors is regulated by groups of signaling proteins. The encoded protein is thought to play a crucial role in cone phototransduction. It belongs to the G protein gamma family and localized specifically in cones. Several transcript variants encoding the same protein have been found for this gene. [provided by RefSeq, Nov 2010] (NCBI Entrez Gene Database, 2793)
Link: https://ncbi.nlm.nih.gov/gene/2793
Set type: gene perturbation
Association: gene-gene associations by differential expression of gene A following perturbation of gene B
Measurement: gene expression by L1000 assay

Increased expression (249):
CASP10, MGP, CRYAB, APOD, KRT14, BHLHE41, FABP7, EIF5A, CXCL14, ABLIM1, TSPAN8, NEAT1, TRIM29, BAMBI, CEACAM6, PNMA2, DAPK1, TNNC1, SPINK1, NLGN4X, MAGEA3, TUBB2B, SNCA, PLA2G2A, IFI6,
PELI1, NRCAM, TCN1, ZIC1, SELENOW, ZFP36L2, PIP5K1B, PCSK1N, SLC6A8, FABP4, H1-10, LPCAT1, SOX10, MX2, EFNA1, PRUNE2, TBC1D31, NRN1, DCN, AQP1, PITX3, OLFM4, MMP7, MME, TNFAIP2,
COPS7A, KAZN, PTPRZ1, ABHD17A, MIA, ZMIZ1, DPYSL2, LCN2, GJA1, SCO2, ICAM2, ACTA1, LPAR6, NEBL, F3, PLK1, KLK11, KLF5, TUBB2A, ID1, PCSK1, MMP3, TAGLN, RSAD2, AKR1C3,
MAP2K2, IL13RA2, TEAD4, CADM1, CXCL1, ADGRG6, GMDS, OAS1, SNX10, BIN1, PLP1, VWF, SDC1, IGFBP6, IFIT3, PRR5, ATF4, CEACAM1, GPM6A, NTRK2, CXCL5, SCRG1, CRELD2, FBLN2, PLEKHB1,
NUCB1, PODXL, GPX2, RBM34, LYPD3, IMPA2, PLLP, ATP5F1D, DGKZ, MFAP2, SPARC, SERPINB6, KLHDC3, LPIN1, PALMD, IFIT1, TJP2, BAX, SERPINA3, RRAS2, PBX3, PDZK1IP1, S100A7, SCN3A, GPC3,
CASP2, CRISP3, MYOT, ATP1A1, PTHLH, GRB7, WDR13, GABRP, S100P, PMM2, TPM3, BCR, PQBP1, EIF3G, LTBP2, CKM, BGN, ADGRG2, LGALS4, RGS5, TIMP4, TMC5, PRPF19, TTN, PDLIM1,
KDELR1, CALCA, S100A9, MEF2C, U2AF1, CEP15, UBE2S, GSTA4, MYH2, NREP, TAGLN2, MAGEA12, COL9A3, ACTA2, ACO2, MAOA, SLC1A1, NCOR2, ADD3, RELB, ANOS1, TNNI1, RCAN1, ASRGL1, TWIST1,
PDE4B, CNR1, RABAC1, PROM1, PCOLCE2, PFKL, MB, PKIA, SLC38A10, USP6NL, NAV2, DCHS1, ETV5, IFI44, HDAC9, CALB1, PMP2, DDR2, EEF1A2, RSL1D1, HSD17B2, TRIB2, BIRC2, GPM6B, MCTP1,
IMPDH2, PRMT1, MEX3D, TNFRSF17, COXFA4L2, AQP3, RBBP4, EIF2S3, MTUS1, CXCL3, PSAP, CCN2, EIF3K, HIP1R, ZNF106, RNF144A, NQO2, TXNIP, EIF3D, CRIP2, LUM, MYBPC2, TNNC2, TYMP, NDRG1,
PARP12, ANGPTL2, KLK10, EPYC, SPRED2, MALL, C2CD5, TMT1A, SERPINF1, ZNF586, QKI, LCP1, FXYD3, MYL2, KLHL41, MARCKS, NCF1C, VDAC1, CHRDL1, ESRP1, ZC3H4, GPX3, KANK1, LGALS9

Decreased expression (250):
PCNA, SLC38A1, CA12, MMP9, CXCL9, CHI3L1, FOXF1, PHACTR2, STC2, PCLAF, AMIGO2, DSE, CST7, TIMP1, MICAL2, LYZ, TOB1, CD200, RFC5, PTGER3, GOLM1, ITM2A, MPO, ADAM9, CCL19,
GNAS, DCPH1, ZBTB35, CXCL10, ANO1, CKS2, CA2, CLPX, GZMK, TBL1X, COL4A5, IFT25, ESR1, RPS4Y1, FKBP4, STK17A, HSPA5, CYP2E1, GRAMD2B, FUCA1, SOCS2, PXDN, MECOM, MT2A, SIRT3,
DSP, PTGES, NEDD4, EREG, CROT, ZBTB38, TGFBI, LRRFIP1, APOC1, ATRN, TYMS, KIF14, COL6A3, GATA6, PLOD2, SMC1A, SLBP, CDS2, PIGB, ABCC4, HSD11B1, DYNLT1, YWHAB, CTSB, CCR7,
G0S2, TSC22D1, MS4A3, PTER, ZNF281, CD40, TAF1D, GGH, CSNK2A1, VCAM1, CMTM6, MT1F, PASK, HSPE1, SEC23B, SEC62, PHYH, CHKB, MT1H, SCAF4, PDE8A, TACC1, HERPUD1, BDNF, KCTD5,
BLNK, HEATR1, ZFP36L1, ITGAV, DUSP2, SLC35A3, HACD1, CD63, KIF5B, NUP58, EZR, NAT1, ATP6V1D, ARG1, EIF5B, SEC23A, SMARCA1, HACD3, KLRB1, MYO1B, ITGA2, AREG, DPP8, POSTN, USP12P1,
VAMP1, SNX7, ENTPD1, CXCL13, MOB4, CCL5, HAUS3, BTG3, HAL, MRC2, ATP6AP2, CSF2RB, UBL3, FAM171A1, HSD17B6, PON2, CNTN1, TRMT11, RASGRP1, F7, TOM1L1, NSFL1C, TGM2, ERGIC2, THOC2,
ARNT2, PLEK2, ABI1, H2BC12, MRPL18, LSM5, WT1, HGF, TSEN2, PLAGL1, UFM1, IL2RB, PRELID3B, ZMAT3, BTBD3, GOLGA8A, ADAMDEC1, TTR, SNRPB2, ESF1, MT1E, PLAU, ECHDC2, COTL1, ALB,
CCKBR, ABHD3, DCLRE1C, LONP2, CCDC68, PAX5, CD2, FYB1, GZMA, SNRPE, SNRPB, BCKDHB, CDS1, ANXA9, CTSG, CUX1, FMO3, RUFY2, RBBP7, TUBA4A, CTH, APMAP, THSD7A, STXBP3, IL6ST,
MAP2K1, GPR37, SLC1A3, PFDN4, CDC50A, GALNT3, DSTN, UBB, KCNE4, NFS1, DDX10, ACSL3, PANK2, HMGCS2, CERK, STAM, CHORDC1, SRGN, HSPH1, CAB39, LGR4, CAPG, CD8A, CD53, PLEK,
RDH11, CST6, RRN3, RUNX3, FBXO21, INSR, ARMCX2, ADGRA3, RBM26, TIMM17A, RAB11A, SNX5, CD22, SCAF11, TWF1, SIAH2, ALDH2, LIMS1, CXCR5, MT1G, CYP2B6, F2R, STAG2, SNRPA1, ACTN1
